Organism: Homo sapiens
Source: Enrichr library Gene Perturbations from GEO
Set type: genes differentially expressed after knockdown, knockout, mutation or overexpression of the named gene
Resource: http://www.ncbi.nlm.nih.gov/geo/

Up-regulated or higher (346):
AASDH, ABCE1, ACSL1, ADAM19, ADGRG1, ADH5, AGPAT4, AHNAK2, AIF1L, AKAP12, ALKBH3, ALPL, AMTN, ANAPC10, ANKRD37, ANKRD50, ANXA3, ANXA5, API5, ARMCX2, ARMCX3, AS3MT, ASIC1, ATXN1, AXIN2,
BBC3, BCL3, BHLHE40, BLOC1S4, BRSK1, C1QTNF1, C4orf33, C4orf46, CA2, CA9, CAMK2N1, CARD10, CBR4, CCNA2, CCNI, CDKN1A, CDS1, CENPK, CEP112, CEP44, CFB, CFD, CHIC2, CHRNA9, CLDND1,
CLGN, CMTM8, COG6, COL1A1, COL3A1, COL7A1, COL8A1, COPS4, COQ2, COX6B2, CPE, CREB3L2, CREG2, CTSV, CTXN1, CXCL1, CXCL8, CXCR4, CYFIP2, DAB2, DCAF16, DCTD, DENND11, DIDO1, DMBT1,
DMKN, DNAJC12, DNER, DSC2, DUSP23, DYNC2I1, EEF1A2, EFHC1, EFNA1, EHBP1L1, ELP2, ENOPH1, ENTPD3, EPOP, ERRFI1, ETFDH, ETS2, EXOSC9, FAM114A1, FAM89A, FBN2, FLVCR2, FNDC3B, FRG1, FZD8,
G3BP2, GCNT1, GLOD4, GLRB, GNGT1, GPR37, GRPEL1, GRSF1, GSDME, HCP5, HDGFL3, HECA, HEG1, HELZ2, HERC5, HES4, HEY1, HIF1A, HLTF, HMGB2, HNRNPDL, HOOK1, HPF1, HTRA1, IAH1,
IER3, IFITM3, IFT43, IFTAP, IGF2BP2, IGFBP3, IGFBP5, IGFBP7, IGSF3, IL11, IL32, IL7R, IMMP2L, ING2, INPP4B, INSL4, ISG20, KAT2B, KCNG1, KCNMB4, KLRC2, KLRC3, KRT16, KRT17, KRT8,
LAP3, LARP7, LEF1, LGSN, LHFPL6, LIAS, LIFR, LIN54, LOC728819, LOX, LRBA, LRP10, LRP11, LSM6, MAD2L1, MAL2, MAMLD1, MANBA, MAP7, MAPK4, MARCKSL1, MCTP2, MCUB, METAP1, MEX3A,
MGST2, MIR21, MKX, MMD, MND1, MRFAP1, MRPL1, MSRB2, MSX1, MT1F, NAA11, NAA15, NAP1L5, NAV1, NAV2, NBL1, NCAM2, NDUFB5, NELL2, NES, NFIX, NIPSNAP1, NKX3-2, NME4, NMU,
NOA1, NPR3, NREP, NUDT9, NUP160, NUP54, NYNRIN, OCIAD2, OSGEPL1, OSMR, OSTC, OSTCP2, PALLD, PAQR3, PCED1B, PCMTD1, PCOLCE, PDE5A, PDGFC, PDGFRL, PDLIM3, PECR, PGM2L1, PGRMC2, PHF10,
PHF21A, PHLDB2, PI4K2B, PKN1, PLOD2, PLP1, PLRG1, PMEPA1, POLR2B, PPARGC1A, PPAT, PPIC, PPP1R3C, PROCR, PSME1, PTPRF, RAB20, RAB28, RAB31, RAP1GDS1, RASSF5, RB1CC1, RBPMS2, RFC1, RFK,
RHOB, RMI2, RNA18S5, RNA28S5, RNF125, RNF182, RNF212, RNF24, RPRM, RRAGD, RSF1, RSPH3, RWDD4, S100A10, S100A16, S100A3, SACK1A, SAMD5, SAP30, SATB2, SCARB2, SCD5, SCG2, SCOC, SDHAF4,
SEC24D, SEMA3A, SEMA4B, SERTAD4, SERTAD4-AS1, SGCE, SGK1, SGPP2, SGSH, SH3D19, SH3RF1, SLC12A4, SLC17A9, SLC25A4, SLC29A4, SLC2A3, SLC30A9, SLC35C1, SLC39A6, SLC39A8, SLC45A3, SLC7A2, SMARCAD1, SNHG8, SNORD80,
SNX25, SORBS2, SPINK4, SRP72, SRPX, STC1, STC2, SULF2, SVEP1, SYN1, SYT13, TDRD7, TENM3, TFAP2C, TGFA, TGFBI, TIMP1, TIMP2, TMEM45A, TNFAIP6, TRAPPC11, TRAPPC2B, TSHZ2, TSPAN13, TSPAN18,
TSPAN9, TTYH3, TUBB2B, TXNIP, TYMSOS, UBA6, UBE2D3, UFSP2, UGT8, UPF3A, USO1, USP38, VAMP4, VASN, YPEL5, ZNF252P, ZNF285, ZNF385B, ZNF700, ZNF721, ZNF827

Down-regulated or lower (254):
MC1R PSEN2 CCN2 KRT81 H1-2 CACHD1 LAMB3 GAGE12H TENT5A RNU1-3 TESC GTPBP6 RSPO3 SSTR1 CBR3 VPS9D1-AS1 PTPRR NOP58 GAGE4 TFPI2 LYPD6B HSPA1A DUSP2 H2BC12 FOLR1
CAVIN3 CYP2S1 RNVU1-18 H4C14 RNU4-2 CAVIN1 AHCTF1 EPHA3 DKK1 RN7SK CSRP2 IFIT1 GAGE12D DGLUCY RRP1 GAGE2C TLN2 PLEKHF1 SNORD3C GAGE6 E2F1 NFKBIZ NFYB EFHD1 SQSTM1
CALD1 HSPB8 CAV1 RNU6-15P ALB PPP1R15A DCN SOAT1 CHPT1 TOMM40 SAMD9 PTGES ID2 NR0B1 DNLZ COA6 FLYWCH2 HMOX1 MEGF9 NOPCHAP1 FAM135A ALAD MBNL3 DNAJA4 WASHC4
NINJ2 MAPRE2 NSDHL UBE2D4 GAGE12F LACTB ELF4 CARS2 BMP2 GAGE12B MAP3K14 GAGE2E C4BPB DPYSL2 CRIP2 CCND3 FERMT2 DNAJB1 FOXF2 RIMBP3 CYB561A3 TAOK3 CNKSR3 TCP11L1 H2AC19
RPS27L GAGE12G GAGE5 LUM CCN5 LINC01139 RNU5A-1 H4C12 POLN BCHE IFIT2 FOSB COL9A1 GAGE12J NUAK1 NQO1 CARD16 PCDH7 FTH1 SFXN4 PAFAH1B3 VWA5A ACTC1 CD2BP2 H2BC8
SMAD6 TXNRD1 S100P HMGCS1 RNU2-1 ARV1 KRT86 PAPSS2 SLITRK4 ELF3 PYCR2 CITED4 MED19 OLR1 TNFRSF11B ARL4A LRRN2 BAMBI H3C7 STAT5A DIO2 CROT CYP51A1 SERPINI1 UQCC3
P3H2 TNFAIP3 ADSS2 ADAP1 SCCPDH WNT5A ACKR3 BCAT1 TFB2M ZDHHC11 TBC1D2 FLRT3 C1orf35 MECOM BCYRN1 ISL1 HYAL3 NEFH SLC16A6 GAGE7 PARP1 PCSK9 UNC13B PODXL CHMP4A
SNX2 RNVU1-7 GAGE12I SRRM4 SPINK13 MGC72080 FOS HOXC13 HSPB3 TPM1 JUP GAGE2B GDA AVPI1 HSPA1B GAGE10 H2AC20 DRAM1 ADM CCND1 SLC35G2 AKR1C4 RNA5S9 POLR3C RNU6ATAC
SPATA20 FDX2 SNORD3A TDG FOXQ1 SPINK6 CD36 CRIP1 ID3 VPS18 SLC43A3 PISD SPANXN3 RARRES2 H4C8 PGF RPL10L ZNF672 PTGER4 GCLM H2AC21 NFKBIA ATF3 COQ8A CENPV
SPOUT1 GAGE2A RNU6-1 GAGE8 CDC42EP2 FAM13B GAGE12E TBCE SERPINE2 RANGAP1 MT1E FBXO30 ACTR6 PTRHD1 L1CAM FTH1P3 FSAF1 SNORD3D GAGE12C SLC12A3 PRDM1 SYBU H2BC5 ALDH3B1 BAG2
RPS6KA2 CCN1 H3C4 SH3GL2

Gene set: SERPINI1 Mutation - G392E mutant human GSE46230 sample 1033
Study: GSE46230
